Organism: Homo sapiens
Source: Enrichr library Sciplex Drug Perturbation Signatures 2025
Set type: genes differentially expressed after treatment with a drug or compound
Resource: https://jaspar.elixir.no/

Up-regulated or higher (499):
SSBP2 TSEN2 ERC1 VHL CIZ1 SLC30A6 RMDN3 ZFP64 CYBRD1 ZHX3 PRKCQ SCARB1 GPC5 ETFA GNAQ RERE COP1 RCOR1 SRPK2 EIF3J TRIM33 QRSL1 POLR2B HIP1 STAT5B
KDM2B UBE2D2 FARS2 TRPS1 SKP1 ECD CAB39 HUWE1 KDM1A MORC2 RBL1 FBXO42 GATAD2B CCDC18 DNAJC6 YES1 NF1 MFHAS1 CHD4 CISD2 TCF12 CREBBP TXN2 SNX9 UHMK1
ANKLE2 RAB1A KHDRBS1 WDR89 HDGF UNC45A TPR XPO6 CEPT1 HEATR6 LTAP1 PFKFB4 PHLPP1 GABRG3 PUM1 DHX29 SRSF4 ZFAND6 XRN1 SNRPB GMPR RAB11A SF3B5 PRELID2 UBA6
VPS13C SLC35F2 PMEPA1 NCAM2 TOP3B MIDEAS DDX10 IKBIP DHX33 SLC2A13 SPG7 SMCHD1 PPA1 ST6GAL1 DCP1A HP1BP3 DEK MAPKAP1 NARS2 EMSY CBX5 CPED1 CDK6 RYBP NEK7
RBM26 PIP4K2A TAOK3 KIF20B VWA8 HSD17B4 OSBPL3 ACACA CCDC134 CDK17 ATG2A ANKRD11 MASTL TTBK2 TFRC RAD51C WDR26 TMOD1 RSRP1 NT5C2 BUB1 DDX39B PPARA PDCD6IP USP3
ZNF789 HEATR1 YY1AP1 NDUFS6 TAPT1 YTHDC2 FHIT RPL37A NSUN4 DRC8 SRRM2 GTF2H3 TPST2 CANX EXO1 SORT1 ZNF346 ATP5F1B LRIF1 CLINT1 AMBRA1 SNX1 ATP1B3 FAM120B DNAJC11
TOM1L1 FNBP1 TLE3 NFIA PRPF3 RNF11 RABGAP1L LRRFIP2 HSPA5 NAP1L4 PPP6R3 CENATAC ATL2 KIAA1958 SLC20A2 ODF2 NCAPG2 OCIAD1 CDC27 SLCO2B1 RBM19 MICAL3 VTI1A ADAM10 KIF13B
MACC1 FANCI CNTNAP2 KRT18 PDE4D ANO6 NIPA1 EXOC6 GOPC SOAT1 MTDH CMTM8 UBR5 PHTF2 SPOP R3HDM2 SEL1L RSPRY1 ARHGAP6 FASN SRPK1 ANGPT1 NR2F2 SNX14 NOP58
WRN CERS6 RBM3 AKAP9 ANK1 KIAA0232 CNOT6 RAB5A TMEM120B CYTH3 SLC71A2 HNRNPLL GTF2I NKTR RNF149 KCNK5 FBXO11 PKM KDM2A PTPN4 CARD11 LARP4B DYRK1A ST8SIA6 IGF2BP3
TLE5 CHORDC1 PARD3 EXOC6B MAP4K3 EML4 FAR1 NIPBL DENND1A ST6GALNAC1 RNF24 RAB14 PUS7 SLC25A16 TBC1D22B IARS1 SERTAD2 CDK5RAP2 MACROD1 SNRPA ADGRE5 SH2B3 CCDC14 PCDHB16 SRBD1
YWHAE MICU1 TFDP2 SNRNP70 RAP1A CHPT1 SFSWAP PRKAR2A IMMP2L CAND1 RAD51B EIF2B3 ELP4 RAB6A PDE4A MYO9B CBFB AK2 RAB10 SERPINA2 ARMC8 FUBP1 CPPED1 DENND5A CYFIP1
WDR43 SND1 NUP98 FBXO28 EPC1 POC5 PPIB CDKAL1 ACER3 KDM7A ARID3A NCOA6 VPS13D ARK2N HMGB1 CDH12 N4BP2 PSPH SMARCD1 POU2F1 IKZF1 MAP4K5 NR6A1 LUC7L BABAM2
NDUFA10 DDX56 TEX2 SMC4 USP33 GIGYF2 ZNRF3 NUCKS1 RAP1B FUS TET1 GRB2 ANKRD17 UBE2Q2 UBAP1 INVS RBBP6 PRDM2 NEMF SFMBT2 SIK3 MRE11 TRAP1 CAMKMT DNAJC2
NCOR1 ZNF121 ANKRD23 TRIM56 SLC39A11 HAUS6 SLC44A5 HADHA CRTAC1 LIMA1 FTO CTBP2 INTS6 SASH1 CYTH1 UNC13D PCID2 UBE3C SH3BGRL RILPL1 KEL CDIN1 DOCK11 STAT3 ARHGEF2
REV3L MAP3K20 INTS1 TNFRSF10A CCDC32 AHI1 PKP4 NVL ANXA11 MTCH2 SSBP1 NDUFS1 TGFB1 DIAPH3 NLRP1 KLHL18 ETF1 SON PTCD3 VMP1 LBR ATP2B1 ST7L UIMC1 RPTOR
DHX36 KRIT1 COG8 CASS4 ZCCHC7 NQO2 PRUNE1 NPM1 TRMT10C VPS54 CLASP1 MAN1A1 ATP11B RNF217 AQR MED24 PRAME SATB2 XRCC5 USP8 GEMIN5 MBNL1 VPS41 VPS13B SNX29
GRIN2D AGPS ABI1 LETMD1 INIP NUCB2 P3H1 TIMM23B CD46 MYCBP2 KLHL20 PCMT1 STIM1 STON2 LMTK2 SEPTIN6 MEF2C URB1 ELF2 SRRM1 ATP11C FUBP3 DIP2B GALNT5 UBA2
P4HB MTCL2 CSNK1A1 SLC30A5 TAC4 SMARCC1 STAU1 CCDC91 SLC38A1 FAM120A GAPVD1 INTS7 TMEM108 WDR73 PSME3IP1 EIF3A PEAK1 ANKIB1 GABPB2 ANO10 ESRRB OSBP ACTR2 MKI67 TYW1B
AP2B1 PRPS2 MKNK1 LATS1 DSCAM COMT PI4KA PBK TBC1D5 NMT1 SYCP2L ACO2 KIF13A ZNF292 CPT1A EPS15 ABI2 FAM13B ANK3 SEC22A PPP3CC LRRC69 SNX13 ASCC3 ZNF217
LCORL PARVB TWSG1 ARID2 ACSS2 ERBIN POLR3B NBAS WWP1 ICMT AGPAT3 TBL1X FAM168A EIF2S2 PTGES2 SLC35F5 MLXIP GLO1 ATXN2L NSD2 RAPGEF2 SLC35B4 TUT4 HNRNPC

Down-regulated or lower (500):
FASTKD1, CEP192, BRCA2, LARP1, MED23, ABCC5, COX4I1, HLTF, WDR70, RPS5, THEM4, EIF3I, RIC8B, PNKP, PSMD13, PRKCB, KIF14, TEC, KMT2C, NOL4L, STMN1, ZNF280B, THUMPD2, BCCIP, LDHA,
RELN, WDR20, TMEM131L, ZMYM1, WSB1, UBR1, ADGRE2, LUZP1, SLC37A3, RPN2, BPTF, AFMID, ANP32B, PCDH9, TMEM209, SLC19A2, ITSN2, SARAF, TAGLN2, AFF1, SLC45A4, TFCP2, ATG10, SPG11, ZNF276,
VCL, MBD5, HYCC1, TBCA, FLNA, ZSCAN5A, APPBP2, TRIP12, FOXK2, KRT8, UBE2J2, NR3C1, NUP210, ADD1, CEP85, TRIM24, FRRS1, GABPB1, NR1H2, FRMD8, ITGB3BP, MTHFD1L, PRMT7, GRAP2, RSBN1L,
FBXL17, FDPS, RNASE3, CRPPA, RPS29, ATE1, SPTBN1, UBN1, TFR2, NEBL, NDE1, NDUFS4, ANKS1A, ELOVL5, KPNB1, BRAF, DDIT4, CDK8, KAT6A, RPLP1, TBL1XR1, RRM2, RALGDS, HSP90AB1, GATA1,
RPL38, MTR, USP32, ARHGAP15, HOMER1, USP34, POLA1, CEP128, N4BP2L2, CBFA2T3, FBH1, SYNCRIP, MSH3, TIMP1, PDIA6, CALU, ALDH1A2, HNRNPA3, VDAC3, SLC20A1, CLEC16A, RB1, DYNC2I2, SLC25A1, RPS6,
FNIP2, SMARCA4, FBXL20, PHF20, LCOR, NAA50, MED13, AGFG1, STAG2, NF2, DBF4, PLCL1, RPL19, TMEM192, CORO1C, FAM222B, USP47, GLUL, BMAL2, HBZ, MAP3K1, R3HDM1, RPL8, AGAP1, NUP107,
PPP2R2D, MCM6, HSP90B1, MZT2B, TCP1, PSMF1, TPT1, PSMD2, PCSK7, EEF1D, URGCP, SCAF8, PTPRJ, MARCHF3, SIL1, SACK1A, LDLR, NRF1, JUP, KAT6B, UBE2R2, ZNF609, FAF1, HNRNPU, SLC25A37,
PIAS1, MCU, GFOD1, BCL2L1, PSMD4, MYLIP, RPL6, LRRC8B, NCR3LG1, DOCK2, SLC4A2, SAMSN1, HBA2, DLG1, TRPM7, ARHGAP1, GDA, SLC16A1, MPRIP, KMT2A, FAM168B, APBA2, PAFAH1B2, DNM2, PHB2,
ST3GAL2, HIF1A, NFE2L2, TNKS, SREBF2, AP2A1, RHAG, PABPC1, GCLM, CSE1L, RPS14, GART, DSG2, PTK2, SLC1A5, MTA3, HBG2, MSI2, ZC3HC1, RNF130, MYH9, NUB1, GAD1, MROH1, RUSC2,
TCAF1, SLMAP, JARID2, NUP43, CCT4, PICALM, TM7SF3, ASH1L, RAB3GAP2, SENP5, EPB41, BCAP29, NPEPPS, TUBB, GOLGA2, PTPN2, PRNP, SMOC2, GTF2F2, YAF2, ZC3HAV1, AHCYL1, TMCC1, SNTA1, SPIDR,
SLC40A1, AMPD3, SMC1A, ATP2A2, BTNL9, TTC28, HDLBP, ATP6V0A2, MED13L, TRMT1L, GIPR, HOMER2, ZFAND3, AKAP11, VKORC1L1, MUSK, RPL7A, CSNK1D, TOP2A, POLR1B, USP20, RPL30, SCAI, FTL, PALS2,
CHST11, ABCC4, ACAD10, RAD21, WWC2, SETD5, KRT19, ENPP3, RPL23, RPL15, OSBPL9, RPS18, IGF2BP1, IQGAP2, CEP350, ATAD2B, KPNA4, DHDDS, PPP1R9B, CALR, MYO3B, FEZ2, SLC2A3, NPLOC4, LARS2,
ITFG1, XKR3, RHOT1, NLN, FRS2, INTS6L, OXR1, ZNF274, CCAR1, SLC35A3, RSRC1, B2M, RBBP8, SPAG9, RPS8, FAM135A, SUPT6H, SLC23A1, NPAT, TRIM44, IRF2BPL, LDLRAD3, PPM1E, HNRNPD, KLF6,
RNF8, RAD18, ZNF562, KPNA6, ACSM3, CCNY, TNFAIP8, BRWD1, ALDH1A1, CATSPER2, SS18, TENM1, DFFA, HS3ST3A1, ERCC6L2, MECR, XPR1, IPO9, ANTXR2, LEF1, TUG1, MXI1, CDK13, SQLE, ATRX,
DYNC1H1, H1-10, RALY, MAN2C1, GLYAT, PARN, HMGA1, UBE2H, DDX17, MYO19, H3-3B, ZFPM2, SCLT1, MGME1, MAPK1, CALN1, TNIK, MED12, MTIF2, HNRNPF, BRCA1, MMS19, MAPK8, NT5DC1, SPRED1,
STXBP5, RBSN, MLLT6, EPRS1, RPL7L1, GCC2, BCAT1, FAM178B, SPAST, PIF1, BOD1L1, RPS25, RDH11, TUBA1B, ELOF1, CADM2, CSDE1, MYO1D, LRBA, ACSL3, RANBP1, SLC6A8, RPS6KA5, ENO1, RPS3,
RCSD1, BSG, RIPOR3, ECPAS, EFCAB10, UBN2, ERI3, RPL29, KLHL22, UPF2, PATL1, ARID1B, DCAF7, TMEM44, PRKAG1, RPS7, RBM39, RPS16, PLIN4, TOP1, PTPRR, CENPF, PUM3, ZSWIM6, RPL35,
ZMYM4, MLEC, MAML2, ARHGAP21, WDR45, CMTM4, HELZ, FBXO17, OIP5, WASL, SEC31A, HPCAL1, UBE2B, PHF12, TLN1, DAPK1, PCGF5, ADPGK, OSBPL8, CAPZB, MEIS2, VRK1, PPP2R5C, GSPT1, MCM7,
CENPP, TAF3, DDOST, SMAD3, SERBP1, RPLP0, CCND3, LRRFIP1, GMDS, ATP2B4, CLCN3, SERPINB6, COA7, PRKCA, PLOD1, RUNX1, WAC, SP3, AP3B1, SNAP29, LYRM7, DCTN2, CKAP5, FAM171A1, RPL5,
SLC25A21, ELOVL6, RPL28, ATAD3A, MARCHF6, STK26, PPM1H, DCTN4, HDAC7, MPP2, HMGCR, LMAN1, CENPC, CDC14A, AGO3, ATXN2, SUSD6, MED28, PDCD11, ERC2, RPLP2, RHCE, PRKAR2B, EXOC4, NDUFB7

Set: K562 RAMELTEON 10NM 24H
